Organism: Homo sapiens
Source: Harmonizome dataset Tahoe Therapeutics Tahoe 100M Perturbation Atlas
Set type: drug perturbation
Association: gene-drug perturbation associations by differential expression of gene following drug perturbation
Measurement: gene expression by RNA-seq

Increased expression (100):
- TXNRD1 (thioredoxin reductase 1)
- BZW1 (basic leucine zipper and W2 domains 1)
- HSP90AB1 (heat shock protein 90 alpha family class B member 1)
- UAP1 (UDP-N-acetylglucosamine pyrophosphorylase 1)
- HSPA5 (heat shock protein family A (Hsp70) member 5)
- YWHAG (tyrosine 3-monooxygenase/tryptophan 5-monooxygenase activation protein gamma)
- EREG (epiregulin)
- EIF3A (eukaryotic translation initiation factor 3 subunit A)
- ANXA1 (annexin A1)
- GARS1 (glycyl-tRNA synthetase 1)
- RPS2 (ribosomal protein S2)
- UPP1 (uridine phosphorylase 1)
- RPL26 (ribosomal protein L26)
- BNIP3L (BCL2 interacting protein 3 like)
- CXCL8 (C-X-C motif chemokine ligand 8)
- RACK1 (receptor for activated C kinase 1)
- RPS12 (ribosomal protein S12)
- WDR43 (WD repeat domain 43)
- TMSB4X (thymosin beta 4 X-linked)
- NPM1 (nucleophosmin 1)
- EEF1A1 (eukaryotic translation elongation factor 1 alpha 1)
- RSRC2 (arginine and serine rich coiled-coil 2)
- SERINC1 (serine incorporator 1)
- TAF1D (TATA-box binding protein associated factor, RNA polymerase I subunit D)
- GLS2 (glutaminase 2)
- ASAP2 (ArfGAP with SH3 domain, ankyrin repeat and PH domain 2)
- ERC1 (ELKS/RAB6-interacting/CAST family member 1)
- TNFRSF10D (TNF receptor superfamily member 10d)
- CAMTA1 (calmodulin binding transcription activator 1)
- ATP13A3 (ATPase 13A3)
- RABGEF1 (RAB guanine nucleotide exchange factor 1)
- CTNNA1 (catenin alpha 1)
- PSME4 (proteasome activator subunit 4)
- RASA2 (RAS p21 protein activator 2)
- ZEB1 (zinc finger E-box binding homeobox 1)
- TCEA1 (transcription elongation factor A1)
- KCNMA1 (potassium calcium-activated channel subfamily M alpha 1)
- TBC1D22A (TBC1 domain family member 22A)
- KPNA4 (karyopherin subunit alpha 4)
- EIF1 (eukaryotic translation initiation factor 1)
- RPS8 (ribosomal protein S8)
- VMP1 (vacuole membrane protein 1)
- CRY1 (cryptochrome circadian regulator 1)
- SLC16A1 (solute carrier family 16 member 1)
- RECQL (RecQ like helicase)
- FER (FER tyrosine kinase)
- DNAJC25 (DnaJ heat shock protein family (Hsp40) member C25)
- RPS6KA3 (ribosomal protein S6 kinase A3)
- TRA2B (transformer 2 beta homolog)
- KIAA1958 (KIAA1958)
- NEK7 (NIMA related kinase 7)
- EXOC6B (exocyst complex component 6B)
- SBF2 (SET binding factor 2)
- ASCC3 (activating signal cointegrator 1 complex subunit 3)
- SEC61A1 (SEC61 translocon subunit alpha 1)
- ZBTB21 (zinc finger and BTB domain containing 21)
- TRIO (trio Rho guanine nucleotide exchange factor)
- RTN4 (reticulon 4)
- GMDS (GDP-mannose 4,6-dehydratase)
- PPME1 (protein phosphatase methylesterase 1)
- DHX9 (DExH-box helicase 9)
- RNF145 (ring finger protein 145)
- ANO6 (anoctamin 6)
- TMEM167A (transmembrane protein 167A)
- PNN (pinin, desmosome associated protein)
- TFRC (transferrin receptor)
- ASH1L (ASH1 like histone lysine methyltransferase)
- SLCO1B3 (solute carrier organic anion transporter family member 1B3)
- MAN1A2 (mannosidase alpha class 1A member 2)
- EZR (ezrin)
- SMAP1 (small ArfGAP 1)
- YWHAE (tyrosine 3-monooxygenase/tryptophan 5-monooxygenase activation protein epsilon)
- PHF3 (PHD finger protein 3)
- BRD2 (bromodomain containing 2)
- AHCTF1 (AT-hook containing transcription factor 1)
- MGAT5 (alpha-1,6-mannosylglycoprotein 6-beta-N-acetylglucosaminyltransferase)
- ADARB1 (adenosine deaminase RNA specific B1)
- ALG13 (ALG13 UDP-N-acetylglucosaminyltransferase subunit)
- SF1 (splicing factor 1)
- POU2F1 (POU class 2 homeobox 1)
- TMEM41B (transmembrane protein 41B)
- NUP58 (nucleoporin 58)
- RALGAPA2 (Ral GTPase activating protein catalytic subunit alpha 2)
- POM121 (POM121 transmembrane nucleoporin)
- RAPGEF6 (Rap guanine nucleotide exchange factor 6)
- RPN1 (ribophorin I)
- EIF3E (eukaryotic translation initiation factor 3 subunit E)
- SERBP1 (SERPINE1 mRNA binding protein 1)
- ETS1 (ETS proto-oncogene 1, transcription factor)
- HIBADH (3-hydroxyisobutyrate dehydrogenase)
- PYGB (glycogen phosphorylase B)
- FOS (Fos proto-oncogene, AP-1 transcription factor subunit)
- SENP5 (SUMO specific peptidase 5)
- SSR3 (signal sequence receptor subunit 3)
- DICER1 (dicer 1, ribonuclease III)
- ABI1 (abl interactor 1)
- BCLAF1 (BCL2 associated transcription factor 1)
- TOP2B (DNA topoisomerase II beta)
- AGTPBP1 (ATP/GTP binding carboxypeptidase 1)
- AREG (amphiregulin)

Decreased expression (100):
- GAPDH (glyceraldehyde-3-phosphate dehydrogenase)
- PTMA (prothymosin alpha)
- VIM (vimentin)
- MT2A (metallothionein 2A)
- CD44 (CD44 molecule (IN blood group))
- SEMA3A (semaphorin 3A)
- TP63 (tumor protein p63)
- HSP90AA1 (heat shock protein 90 alpha family class A member 1)
- PABPC1 (poly(A) binding protein cytoplasmic 1)
- DST (dystonin)
- MT1E (metallothionein 1E)
- FTL (ferritin light chain)
- RASSF8 (Ras association domain family member 8)
- TXNIP (thioredoxin interacting protein)
- TMSB10 (thymosin beta 10)
- NFAT5 (nuclear factor of activated T cells 5)
- EIF2AK2 (eukaryotic translation initiation factor 2 alpha kinase 2)
- RNF213 (ring finger protein 213)
- WARS1 (tryptophanyl-tRNA synthetase 1)
- PGK1 (phosphoglycerate kinase 1)
- RIGI (RNA sensor RIG-I)
- ACTG1 (actin gamma 1)
- NUCKS1 (nuclear casein kinase and cyclin dependent kinase substrate 1)
- HLA-B (major histocompatibility complex, class I, B)
- PTPRF (protein tyrosine phosphatase receptor type F)
- STAT1 (signal transducer and activator of transcription 1)
- DLG1 (discs large MAGUK scaffold protein 1)
- SERPINE1 (serpin family E member 1)
- WSB1 (WD repeat and SOCS box containing 1)
- HSP90B1 (heat shock protein 90 beta family member 1)
- PSD3 (pleckstrin and Sec7 domain containing 3)
- SERPINA3 (serpin family A member 3)
- IL1RAPL1 (interleukin 1 receptor accessory protein like 1)
- TOP2A (DNA topoisomerase II alpha)
- TSC22D1 (TSC22 domain family member 1)
- ERO1A (endoplasmic reticulum oxidoreductase 1 alpha)
- EPHA4 (EPH receptor A4)
- ENO2 (enolase 2)
- CADM2 (cell adhesion molecule 2)
- SLC38A2 (solute carrier family 38 member 2)
- SRGAP1 (SLIT-ROBO Rho GTPase activating protein 1)
- RPL35A (ribosomal protein L35a)
- ZMYND8 (zinc finger MYND-type containing 8)
- AHNAK (AHNAK nucleoprotein)
- IFITM1 (interferon induced transmembrane protein 1)
- DPYD (dihydropyrimidine dehydrogenase)
- MT1X (metallothionein 1X)
- CALR (calreticulin)
- PARP14 (poly(ADP-ribose) polymerase family member 14)
- VCL (vinculin)
- ARL6IP1 (ARL6 interacting reticulophagy regulator 1)
- ECE1 (endothelin converting enzyme 1)
- ENO1 (enolase 1)
- SEMA3C (semaphorin 3C)
- DDX60L (DExD/H-box 60 like)
- EHBP1 (EH domain binding protein 1)
- IFIT2 (interferon induced protein with tetratricopeptide repeats 2)
- IMMP2L (inner mitochondrial membrane peptidase subunit 2)
- IFI6 (interferon alpha inducible protein 6)
- SLC25A36 (solute carrier family 25 member 36)
- ADGRG6 (adhesion G protein-coupled receptor G6)
- IFIH1 (interferon induced with helicase C domain 1)
- SMURF2 (SMAD specific E3 ubiquitin protein ligase 2)
- SCD (stearoyl-CoA desaturase)
- SMURF1 (SMAD specific E3 ubiquitin protein ligase 1)
- PHLDB2 (pleckstrin homology like domain family B member 2)
- KPNB1 (karyopherin subunit beta 1)
- PHLDA1 (pleckstrin homology like domain family A member 1)
- RPS19 (ribosomal protein S19)
- BCAR3 (BCAR3 adaptor protein, NSP family member)
- MBNL2 (muscleblind like splicing regulator 2)
- PTPN12 (protein tyrosine phosphatase non-receptor type 12)
- TPM4 (tropomyosin 4)
- PKM (pyruvate kinase M1/2)
- NCEH1 (neutral cholesterol ester hydrolase 1)
- WNK1 (WNK lysine deficient protein kinase 1)
- HMGA1 (high mobility group AT-hook 1)
- ZDHHC14 (zDHHC palmitoyltransferase 14)
- TRIP12 (thyroid hormone receptor interactor 12)
- SP100 (SP100 nuclear body protein)
- VDAC1 (voltage dependent anion channel 1)
- RPL8 (ribosomal protein L8)
- XPO1 (exportin 1)
- S100A10 (S100 calcium binding protein A10)
- GNB1 (G protein subunit beta 1)
- CENPF (centromere protein F)
- NFKBIA (NFKB inhibitor alpha)
- TAF15 (TATA-box binding protein associated factor 15)
- SRRM2 (serine/arginine repetitive matrix 2)
- ANXA2 (annexin A2)
- BIRC3 (baculoviral IAP repeat containing 3)
- LRCH3 (leucine rich repeats and calponin homology domain containing 3)
- RAD51B (RAD51 paralog B)
- KMT2A (lysine methyltransferase 2A)
- CDK6 (cyclin dependent kinase 6)
- EGR1 (early growth response 1)
- FMNL2 (formin like 2)
- SDC4 (syndecan 4)
- GLG1 (golgi glycoprotein 1)
- GCLM (glutamate-cysteine ligase modifier subunit)

Gene list: Erlotinib_MIA PaCa-2
Erlotinib perturbation in MIA PaCa-2 cell line (Tahoe Therapeutics)
